# BB-36-JL06_0.1uM

Organism: Homo sapiens
Source: Harmonizome dataset NIBR DRUG-seq U2OS MoA Box Gene Expression Profiles
Set type: drug perturbation
Association: gene-drug perturbation associations by differential expression of gene following drug perturbation
Measurement: gene expression by RNA-seq

Dose=0.1uM, N-[5-(6-Chloro-1-methyl-1H-indol-2-yl)-pyridin-3-ylmethyl]-ethanesulfonamide, Cytochrome P450 11B2 (Aldosterone Synthase) Inhibitors targeting CYP11B2 (Novartis, 58215567)

Increased expression (3):
- CDC20 (cell division cycle 20)
- LGALS1 (galectin 1)
- ELOB (elongin B)

Decreased expression (1):
- PCDHGA1 (protocadherin gamma subfamily A, 1)

Link: https://pubchem.ncbi.nlm.nih.gov/compound/58215567
